Organism: Homo sapiens
Source: Harmonizome dataset Carcinogenome Chemical Perturbation Carcinogenicity Signatures
Set type: small molecule perturbation
Association: gene-small molecule perturbation associations by differential expression of gene following small molecule perturbation
Measurement: gene expression by L1000 assay

Increased expression (1000):
LCN2, TIMP2, GHR, IFNAR1, BZW2, NOTCH1, TERT, FCHO1, TRAPPC6A, TGFB3, LOXL1, DFFA, GFOD1, CORO1A, TENT4A, TRIM13, CDC45, IL1B, SHB, PTGS2, BUB1B, H2BC21, CAPN1, MSRA, FAIM,
CPSF4, NIT1, SLC27A3, FUT1, CCL2, RAB21, WASHC5, SOCS2, ARL4C, SNX7, HSPA1A, PRKX, DNMT3A, CIAO3, PMM2, MMP2, PTK2B, PPP1R13B, UBQLN2, RAI14, CEBPD, MUC1, STX4, EDN1, GPC1,
ITFG1, MAMLD1, EML3, CBR1, FBXL12, SH3BP5, PAF1, NR1H2, CCNA1, UBE2L6, DYRK3, PIK3CA, IGFBP3, RFNG, DNM1, TCEA2, CHAC1, SQOR, PTK2, ARHGAP8, HEBP1, MOCS1, OXCT1, PLA2G4A, PTPRK,
PRSS16, TSC22D3, STK10, ST3GAL5, H2BC12, ALAS1, PRKAG2, ZBTB3, FGF18, LYN, ZNF74, FEZF2, NALF1, BAMBI, IQGAP1, NACAD, FZD1, JCAD, DUSP11, TDRD12, MEF2C, ADGRG1, GNAT2, KIFBP, ETS1,
PLP2, ARMCX4, FRS2, CAB39L, KIF26B, BARX1, AIPL1, DENND2D, APOBR, GPATCH2L, COL4A1, ICAM5, SPATA7, FGFR2, SYP, RIPK4, CTSD, H1-5, GNAT1, CRYBA2, MOK, KIAA1614, SLC19A3, TRHDE, FRMPD4,
SLC27A6, HCN4, KCNA1, UNC13A, ATP11B, MTFR1, MEST, P4HTM, VSX1, PRR15L, PDE6B, RBPJL, PRKCI, SOX2, CSRNP2, CSNK1E, GDAP2, CABP2, SBDS, TBXA2R, COLEC10, MMP24, H2BC9, RAC2, PRDM14,
HUNK, EMC10, NPDC1, UCP1, NEUROG3, OPN1MW3, LMAN1L, PMAIP1, FSCN2, LIN37, GHRH, TIMM22, PCDHGA11, OR10H3, ELMO3, H2BC3, WDR46, ATP6V1B1, AMELY, IL36R, IL4R, SPIN2A, TAS2R16, RTN2, TNFAIP8L2-SCNM1,
PRKCQ, CPLX3, KCNB1, MMP13, EPN2, THSD4, NFKBIE, TNFRSF11A, TAS2R3, C5AR2, TIMM50, CDKL1, KCND1, IFT54, EPHA3, KCNK5, MLLT11, TP53BP2, ALX3, MOB3B, CHST4, H2BC17, GADD45A, ADRA2B, COL8A2,
ANO2, OTUD7B, NR5A1, ZKSCAN3, SLC2A11, KLHL1, DOC2A, GJA9, FGF5, SMIM40, CLDN14, TRIM46, OMD, NOL3, TES, GJD3, CACNA1C, CAMSAP2, GPR50, NMBR, KMT2D, MAGIX, APOL5, ST8SIA3, INA,
NCS1, ARHGAP28, CYSLTR1, SLC25A28, FRMPD1, FGF23, ZNF221, PMCH, CAPN11, PDE6A, MAPKAPK5, PRKG1, RGCC, HSFX2, EPS8L1, GPR45, DGKB, TBX5, NEU2, MAPK12, WNT7A, PDE6H, ARPIN-AP3S2, USP53, ZNF362,
SLC9A3, AMOTL2, PKD2L2, MSLN, MAPK11, CYB561, RPS6KA6, CLIP3, TAF13, LAP3, NTRK1, G6PC2, OPRD1, CHRM2, CHRNB4, HTRA1, PLA2G2F, COQ8B, ACVRL1, VTCN1, HRK, CTNND1, TLR3, GABRA4, RFPL3,
SSTR4, MYBL1, DIPK1A, SPINT1, KCNH6, CD9, GRIN2A, AANAT, ZNF557, TBC1D15, P2RY4, LINC02210-CRHR1, NXPH3, INSIG1, SNAP29, OR2C1, TAS2R4, GPR25, CCNK, ADIRF, CA7, KCNB2, CRX, CD200R1, DNAJC28,
PDE12, MMRN2, GPR87, MAPK8IP2, FABP2, DENND1B, GNL1, AP3B2, PRX, POU6F2, GSTZ1, STAP2, ZNF589, ARHGAP22, SLC30A4, TEF, CA4, RTL8A, HTR3B, GHSR, NHERF2, H2AC11, WNT6, PTCD2, TACR3,
KCNC4, H2BC14, DOT1L, CRELD2, PROP1, PPARD, ETV3, HCRTR1, LPAR3, CALM3, SUGCT, BEST2, SPRYD7, GPR75, PRDM9, MMP10, HOXA2, BRSK2, KIAA0408, BDKRB1, SCN8A, PLCH2, H2BC15, SLC1A7, FAABTP,
IFT22, RIPK1, SCN3B, ZNF34, MYOF, H2AC7, KRTAP2-3, CLDN7, GCNT4, SYNPO, DNAH2, HABP2, CRYGA, MGAM2, ZBTB48, EMX1, GPR176, ZNF749, ST18, GJB5, TPST2, ARMCX5-GPRASP2, NPR1, ADCYAP1, ZNF141,
TBC1D17, CACNG3, KCNA10, ONECUT1, SLC7A10, VGLL1, BNC1, TESK1, CDC37L1, SRI, EYA3, ARID5B, TEX15, ATP8B3, SPIDR, UFD1, ECM1, INSRR, CTBP2, FFAR3, RFTN1, KIR3DL1, ADRA1A, EXOC6B, KITLG,
TEX13A, VAMP1, ZNF234, PCK1, KERA, EHD2, CHKB, NOPCHAP1, MCHR1, KCNH1, XPNPEP3, ZFR2, ZNF250, NEUROD1, LOC124900193, KLK15, ST6GALNAC5, CDC42EP3, OMP, KIRREL1, JHY, ZFP36, IDO1, RAB11FIP1, FETUB,
RPL39L, PRRG4, ZBED2, GAS6, IRF6, PAX4, ATP2B3, PRMT8, FAM234B, NMUR1, AIFM2, DUSP4, SYN2, PCDHB1, OPN1SW, PTTG2, ZNF613, NEUROG2, GPALPP1, BACE2, AVPR2, OTOR, ZNG1A, ESS2, MC5R,
CAMK1D, RNF17, PPM1E, BRS3, KCNJ5, H3C7, CEMP1, MEAK7, SLC34A1, CACNB3, SLC16A2, LZTR1, KIAA0319, REL, MTNAP1, SH2D3A, AKAP5, TRAPPC14, POU4F3, PRAMEF10, TRHR, JPH2, FAM204A, BCO1, HSD17B6,
LDOC1, NTNG2, PDE9A, ENTREP2, PRRG3, QPCTL, H2BC4, GRIN2B, LRIT1, GRB7, HOXD12, SLC9A2, CNGA1, ZNF471, FOXH1, CACNA1F, NVL, HSPB3, GPR32, HPSE, CCR9, ADAM11, DNAJB5, KCNAB3, STARD8,
VPS35L, SARM1, RFX3, TAS2R9, SEMA3E, SIGLEC6, GADD45B, HEMK2, FOXE3, MMAB, HTATSF1, OR2J3, PDE5A, TFAP2A, FSHB, KRT32, CHD6, CNOT3, SCN4A, CELSR1, LSR, ZNF345, GDAP1, CXCR4, SDK2,
NIPAL3, NPHP1, B3GALT1, PEX5L, FGF8, TRIM11, GABRA5, ANXA1, GRK1, CEP97, MS4A12, GBX2, KLF7, CASP10, ZNF235, RHBDL1, GJA5, IKBKB, MLNR, DBF4B, PSG2, GLRA1, PDE1B, GUCY2D, GLRA3,
RRH, H1-2, RUSC2, MAGEC3, SLC8A2, NPVF, GNAI1, POU1F1, GRIK4, NPY4R2, ZG16, MACO1, TBX1, S1PR5, SYN1, HTR1E, POLH, ZNF500, MYCL, TBX6, EPN3, CENPQ, SCNN1D, SNX13, DRC11,
EXD3, MSI1, IMPG1, PSORS1C1, RNF25, STARD5, SSTR3, CABP1, TAS2R7, POLM, GPR63, SSX1, CCDC57, RORB, TRIP11, CAV1, ATP6V1C1, NPBWR2, PCLO, LPAR2, GLT8D2, ZNF154, ZNF257, TRPV6, B3GALT4,
CEP41, DNAI4, HDAC9, PPEF1, SAMD4B, N4BP3, CYP4B1, STXBP5L, OR3A2, DOP1B, OR2B2, MED15, KL, IFNW1, HROB, PDZD7, RRS1, AGAP2, TRPC6, LINC02854, RXFP3, MMP23B, MYL9, SLC22A13, S1PR2,
JUN, PAFAH2, FAAP20, VAV3, PTGDR2, KHDRBS2, FSHR, GABRG3, PGAP4, H2AC4, ROBO3, FGD1, TBX4, KLK1, TNFRSF6B, H4C7, SYT13, ADAMTS12, DCAF4, TULP3, DAGLA, INTS1, TLX2, NT5E, STIMATE,
PRKCE, NDUFAF5, C2CD2, VENTX, KRT37, ADAM30, GNG13, E4F1, GPR85, HOXA3, EFNA2, PLAAT2, COPZ2, ACAN, CDKL5, IMPG2, TOP6BL, LTB, SUPV3L1, GNB3, CACNG2, OR1E1, KRT3, OPRK1, CDX4,
AP4E1, ZNF81, CACNA1E, MC3R, EFR3B, GABRB3, AURKB, PRSS23, A4GALT, TMLHE, SLC18A2, NRP2, ACTL6B, SLC4A3, VRTN, TSKS, SEPTIN5, TICAM1, ADCY2, HOXB8, BTC, KLF8, CENPO, TTYH1, OR11A1,
JPH3, GPR12, SMPDL3B, VN1R1, SST, CRLF2, ZKSCAN4, LGALS13, NUCB2, OR7C1, ZNF549, PTPRN, CDK3, MLLT1, TDRKH, ZIC3, GABRR1, TULP2, OCM2, RPUSD2, FAM246A, CRABP2, IFNA5, WRNIP1, CCDC144A,
FAM149B1, RNF170, TBC1D22B, PDE6C, RFX1, KDR, ZNF407, MIMS2, SPSB1, IQCC, MAP7, PLEKHF1, FCRLB, PHAF1, NOL6, SYNPO2, KCNV1, DRP2, TEX12, DPYSL3, CHRM5, KRT12, CLCN1, HHLA1, CAV2,
KIF17, CCKAR, GRM6, TAB1, DKK3, PITPNM3, ZBTB7C, ZNF780B, H2BC5, NHLH2, INSL5, F11R, MRPS18C, KIF5A, ATP6V1E1, EFNB3, AOC1, CRYBB1, PAFAH1B1, GALR2, MAPK7, H1-4, MAGEB3, SPINT4, PICK1,
NTN1, SOX1, NRDE2, SOX14, OLFML2A, PTMS, CAMKV, PI4KA, DRD3, CAVIN1, MYO3A, NXPH4, TIGD6, GJB4, ANGPTL3, AQP7, SERPINB2, MUC16, GPR161, GCM2, SNAI1, PRODH, RAD21L1, NUAK2, STEEP1,
CD83, ZNF155, GRAPL, RIMBP2, GABRD, CHRNA10, ARL15, NOVA2, GUCA2B, KAT6A, RASA2, PAPOLB, SCN3A, CRYBA4, ADAMTSL2, FABP3, LRRN2, CSF1, EIF3G, LOC102725023, RGPD1, GPR132, GALNT8, SLC16A8, RBM41,
BPHL, STYK1, CYCS, CDPF1, FBXL18, NKX6-1, TMEM40, ASIC3, LIN7B, PALM, NR2E3, PLEKHG3, ZNF623, PCDHA2, B3GALT5, MMUT, WNT3, RNF2, SLC4A5, PRDM11, RHEX, GSC2, PLSCR2, CYP17A1, CAMK2A,
LHX3, EFCAB14, RAB40A, GRM7, GINS4, HES2, RTL10, DUSP21, PYY, GPRC5D, NTN3, SERTAD3, AJAP1, SLC22A2, TRIM49B, ZNF215, TAF1B, PURG, ZNF225, ADAM21, GPR173, NFKBIL1, KRTAP9-9, KCNIP2, PLXNB2,
MMP24OS, IFT27, SPOCK3, PPP2R3A, RASL11B, SLC28A1, CARD9, PTPRF, SPON1, SSTR2, TREH, KCNJ14, ADRA1D, OR10J1, BTNL2, TNP2, NFATC4, POLR1E, LAMB4, ZFYVE26, OR3A1, ECHDC3, AKT3, ADCYAP1R1, CDH8,
ABCA7, EXO5, DHDDS, TRPC5, PLAU, FOXD3, ATPAF2, YPEL5, TLN1, KRT83, PCSK2, SEMA3D, TAS2R13, GFM1, KCNAB1, RAMP2, PTPRU, POLR3C, OR2W1, MOGAT3, CFAP43, NOX3, MPP2, SIRT4, OPLAH,
ARHGEF9, ZNF415, CYP2A6, NR1I3, SCRT1, IER5, PLEKHH3, FN3K, TAS2R8, EIF5A2, ELAVL4, LUZP4, SH3PXD2A, RAD51B, XCR1, CCT8L2, NYX, VPS16, FKBP6, PYDC1, ADRA1B, GABRB2, IFT140, HOXA6, PCDHA6,
NIPSNAP3B, TBR1, MYO16, CNKSR2, DNAJC17, BSN, PROZ, JAG2, LRRK1, GH2, GNRHR, RAD51, SWAP70, PTGIR, SCAI, LOXL2, PEX11A, SAMD14, HSF4, BMP10, TMEM259, TIPARP, H2BC6, MILR1, MAU2,
PKP2, NPRL2, S100A5, MN1, ZNF585B, PLCH1, ZNF157, USP27X, RAI2, PHF24, NECTIN1, SRY, OR2H1, CHRNG, MTNR1A, GYS2, SLC18A3, ARC, P3H2, IL10RB, CACNA1G, ATG10, SLC6A3, POU3F4, OR2J2

Decreased expression (999):
B4GAT1, ETFB, PROS1, NFKBIA, DHRS7, GALE, TIMM9, C2CD5, GLOD4, KDM3A, ARFIP2, FASTKD5, UBE3C, PCCB, ENOPH1, LBR, PUF60, PPP2R3C, PCBD1, GAA, CDK4, TCERG1, PLEKHJ1, THAP11, CEBPA,
HSD17B11, CRYZ, PRCP, SUV39H1, CNDP2, PLK1, CARMIL1, ADO, CDC20, SLC35B1, RFC2, STK25, NNT, CASC3, TXLNA, VAT1, PSMG1, GDF15, MRPS2, ABCF3, CCNA2, AKR7A2, POLE2, TOP2A, ABCB6,
PGM1, MYC, CDC25B, AFG3L2, ATP6V0B, TATDN2, PKIG, SLC7A5, MLEC, TCTN1, HDAC2, RPIA, BCL7B, MRPL12, TARBP1, HMGA2, MRPS16, CLTC, SNX6, UGDH, LRPAP1, RNASE7, AMDHD2, MAP3K4, VDAC1,
PYCR1, CD320, ANXA7, INTS3, PLOD3, POLR1A, BLMH, CD58, FDFT1, TGFBR2, STUB1, SLC5A6, PCNA, NCK2, TM9SF2, SEC61A1, GNAS, GTPBP8, RPP38, ACOT9, FABP5, PHGDH, HYOU1, RRAGA, TLR4,
IQGAP2, PSME2, DAG1, SCCPDH, BST2, MAGED1, SEC23A, NIPSNAP1, ANKRD10, TOP2B, ODAM, CCT7, ZNF586, NT5DC2, BLCAP, CDK1, TLE1, PSME1, CNIH1, SCAF8, CHPT1, KIF2C, ADAM10, PIP4K2B, CDK6,
TBC1D3G, ASF1B, MELK, PEBP1, AGMAT, MAPK6, ALDH18A1, CMC2, AKAP8, KDELR2, TRAPPC3, ASCC3, GLB1, NPC1, ATP5IF1, LYPLA1, LDHD, TWF2, EAPP, ATP1B1, SDHB, PUM2, UBP1, CAPN7, PGAM4,
APOH, MARCKSL1, YTHDF2, HNRNPR, EIF4H, VAPA, TESC, ERBB2, IDH1, LOC124907782, PSMD10, XPO6, HDAC1, GPC3, RNF4, RNPS1, ZDHHC6, DYNLT3, SIAH2, CPVL, STMN1, EML4, MKRN2, SELENOF, NRIP1,
HMGCS1, KRT10, ICAM3, LASP1, TSEN2, IFRD2, ERH, DSG2, PARP1, AHSG, STAMBP, TSPAN6, KDM1A, SPAG4, USP22, PPP1CA, IBTK, FKBP3, ELAVL1, CST3, UBE2E1, MBNL3, COPB1, CASP7, NAP1L4,
POLR2G, MID1IP1, APOA2, BDH1, LRIG1, MGST2, HSD17B10, SLC19A2, DCTD, ECHS1, RBBP4, CD151, SEC13, LPGAT1, TACC3, CARM1, TIMM13, SLIRP, CTDSP1, COMMD1, PIK3R4, SLC2A6, ZNF443, BUD23, RPS19,
ATP1A4, MRFAP1L1, ROBO1, MRPL23, TMEM135, COMMD3-BMI1, PMPCA, ITIH2, ITGAE, URM1, F5, HERPUD1, PPP1R8, MEMO1, GMDS, MAP4K4, PLIN3, TIMM17B, PDIA5, SLC25A46, RALGDS, CSK, TFB1M, RPS27, ANP32B,
SEC16A, TMX1, ZNF274, ENDOG, CHSY1, PAFAH1B3, WDR1, TCEAL4, RTRAF, POLA1, TUFM, MRPS7, OLA1, CHMP6, ANO10, PXMP2, PPM1H, SSUH2, SACM1L, U2SURP, THAP12, RPLP0, RPL39, IARS2, UBB,
S100P, MED28, RPS26, RPS13, APOC3, ACAA1, RPS15A, DCK, XPO1, SERPINC1, USP7, JPT1, TXNDC5, PHF21A, SNX17, RPL36AL, EIF4EBP1, LRRC20, APOA1, ETV4, RPL41, NDUFA1, RPL23A, PCK2, RPS29,
RPS4Y1, FAM53C, CDKN3, DBF4, SLIT2, RPS23, BLVRA, MTHFD2, POLR2I, IDE, COG4, MTTP, STT3A, BTBD3, CDKN1B, PRPF39, CYTH1, LOC112694756, SOAT2, DCPS, UGT2B28, DHRS2, RPS4X, DDB2, INPP5A,
FAM168B, RBM15, ZNHIT3, TSPYL1, REV3L, PTPN12, P4HA2, SERBP1, TSKU, NCOA4, CHMP4B, EMC6, CRYL1, JADE1, SRP54, BCAS3, GTPBP6, NELFB, ENTPD6, DDX10, IGF2BP2, SOBP, TBC1D4, ASPSCR1, ATP5F1A,
METTL9, EED, RELN, SLC35F2, UIMC1, AASDHPPT, TLCD3A, RPL32, RPS18, SNRPF, NME4, RPS10, TFDP1, NDUFS5, GMPPA, EMC8, ZNF518A, PLOD1, ADI1, IGF2R, ARL6IP4, OXSM, MAPK1IP1L, DAZAP1, RPS15,
LTF, TCN1, HEATR3, CKAP5, PHC2, PUM1, SMIM10L1, UQCR10, LSM6, RPL27, SERPINA3, EEF1A1, SRSF9, RPL7A, IGFBP1, ARCN1, PMF1-BGLAP, FPGS, COG7, MYLK, PRMT1, RNF220, COX17, RCC1L, EFHD2,
B2M, CDH2, CCT3, CRLF3, EEIG1, GRWD1, RBBP7, UBE2E3, SLC41A3, PIH1D1, BNIP3, ERO1A, RSAD1, CTR9, LAGE3, GCSH, NEDD8, HOOK2, GOLPH3, CSTF3, CHL1, PCM1, CCT4, ANKRD17, TRIB3,
RPL18, LYZ, RPS17, AARS1, RPS2, HSPD1, SKIC2, GABPB1, DYNC1H1, APOB, GTF2H5, WDR82, PM20D1, HNRNPM, ANAPC15, COMMD3, P4HB, RPL37, CCDC90B, SMARCA4, RPS3A, PPP4R1, DKK1, RPS27L, CCNB2,
HNRNPA2B1, COL9A3, ECI2, RPLP1, MUL1, RHOT1, RNMT, USF2, RPS27A, GET1, ARMCX6, NUDC, SNAPC1, MSX1, AMBP, ADGRE1, EDF1, MNAT1, KIF14, PRKCZ, TRPC4AP, OTUD3, NDUFC1, SEPHS1, TM9SF3,
AAR2, SNRPG, CENPN, SLC2A8, SRC, PTGES3, DNAJC10, COPZ1, RPL9, POLR3K, PPIA, LAMC1, NEK4, RPS12, MPZL1, PIP4K2A, PROSER1, AURKA, MAP3K1, PCYT2, QDPR, ELOVL2, CBFB, UBC, IST1,
BOLA2B, MACROD1, CASK, TMED1, SRSF3, NPC2, TSPAN4, ATP5ME, POLDIP2, GALNT2, ERP29, SYNGR2, SERPIND1, RPN2, CEP43, LSM7, RPS11, CTSC, OAZ1, MAN2B1, FIS1, RDH11, ARF4, USP1, SLC39A6,
MORF4L2, SLC25A36, RPL27A, MPPE1, NFIL3, TMEM248, NPR2, RPL13A, DHRS11, PEF1, PPA2, SNX5, CDC123, ANAPC5, RPL30, STAT1, MAGEA1, CHKA, JTB, FBXO7, ARL6IP1, AATF, BIRC5, UTP20, DCLRE1A,
GNPDA1, EDC4, PSMB3, SORD, YTHDF3, PRDX4, IDI1, SLC6A14, TPT1, COCH, PYGL, ANXA5, RPA3, MICALL1, PPIC, MEX3C, UNC119B, GOLGA8A, SERP1, CHERP, NGLY1, WDR6, PARP4, CXCL8, BRD3,
PLCG1, GRAMD1B, NUP210, PGC, RBM14-RBM4, NELFA, DNAAF2, LARS2, PDCD6IP, FLVCR2, ACP6, DDX54, SRMS, ACTG1, ATP6V0E2, BCLAF1, PSMA3, SACS, HLA-DRB4, FAM216A, FTL, SLC22A3, MBIP, DMAC2L, SIRPG,
RPL36, SEPTIN9, OXSR1, SREK1, MVP, TSPAN14, RPL11, USP33, PSMG2, THOC7, CENPA, MRPS35, NUTF2, USP14, NCOA1, APPL1, RPS6KA3, SS18L2, GFPT1, HAPSTR1, SPHK1, ZNF556, YRDC, NDUFB1, ITPRID2,
MYCBP, TBC1D13, HSD17B12, DDX46, DENND5A, PTCD3, ABCE1, EIPR1, S100B, SEC31A, PSRC1, AKIRIN1, JMJD6, PTER, GNAI2, CETN3, ASAH1, EIF1B, SCML2, DUS1L, TPX2, SAA4, RPN1, PDIA6, WDR43,
DUSP9, DOLK, PTDSS1, ANAPC1, SUB1, JARID2, PPP2R2A, ASF1A, EMID1, ZDHHC18, TUBA1B, UQCRH, SEPTIN6, ZNF672, THOC1, MACIR, AKAP11, FBXO11, BATF3, MRPL19, ARPC5L, PRNP, COPB2, SMG5, HDAC4,
RFX7, EHBP1, ZMPSTE24, C5, RNF187, MAGED2, CERS1, BANF1, ANP32A, RAB5A, GLRX5, SELENOP, ATP7B, GABARAP, NDUFA3, NME1, PRR7, TMEM50A, TMCO1, CTSL, IGFBP4, ADISSP, SPCS1, TMEM258, OSBPL9,
LSM4, FOXJ3, WSB2, RMDN1, SEH1L, LRBA, IQSEC1, ZFYVE16, ASGR2, CCL18, ATP5F1E, PCBP4, MYDGF, FUCA1, LAIR2, DDB1, DHRS4, HNRNPH2, GAK, XPNPEP1, CMTM6, ATP5MC1, MAGEA12, SPTBN1, TGFBR3,
NDUFV2, WRAP73, RPS6, FZD7, PSAT1, HACD2, RPL22, HLF, CHCHD3, RPL34, SPTAN1, SF3B5, PSMB7, ICMT, EPRS1, PSMD3, DCPH1, NBPF3, PGRMC1, CMPK1, LYRM1, PIGK, LSM3, ATAD2B, TFG,
RPS8, WAPL, TMEM11, NUP98, ZBTB11, ITPA, SPG21, MRPL17, GSTO1, STX18, ARHGAP12, CWC25, NADK, VPS26A, SNRNP25, MEAF6, SLC43A1, COMMD8, PHF2, HNRNPF, TASP1, ATG9A, SEMA4D, RPS24, CLPX,
ASAP1, EPB41L2, NISCH, DLGAP5, SFPQ, TRAK1, PIEZO2, WDR12, TBX2, BAZ1A, HOMER1, SRPRB, TBL1X, SRSF8, SHOC2, RAB20, DHX15, NMD3, NPEPPS, SLC3A2, PRPS2, CPNE3, ZNF189, PTOV1, ABL1,
CDR2, ARL4A, POM121C, MALT1, NUBP2, ORAI3, SLC30A10, ATMIN, GADD45GIP1, CXCL5, NUDCD3, TM2D3, AGPS, ADNP2, RSRC1, ZNF207, TAF15, REEP4, KANSL1, ASGR1, SMC4, TZMP1, CLCN3, VPS4A, GRB2,
ATP5MF, NGRN, GALNT1, EIF3I, SMC1A, ELF2, HMGB1, NIT2, TRIM28, IMPDH2, SF3A1, MAPK13, PAGR1, RPL18A, EIF4B, RPL7, SLC30A9, TMEM147, CAVIN2, ARHGAP19, KIF4A, UROS, GORASP1, TMED3, PIP5K1B,
ODF2, KIF1B, SEC24C, VOPP1, CDA, MYL6B, RPS16, PPIH, CHST11, CKS2, SEC24A, SUZ12, GLT8D1, ANKRD40, SLC25A10, PTP4A2, TBC1D16, ARF5, TSPAN3, PRPF8, IKZF5, FKBP10, CHMP1A, YBX1, GOLGA4,
ELOA, KIAA0232, SELL, INTS13, ARGLU1, TMEM38B, FGB, GAMT, LONP2, BATF, TIMM8B, PCGF2, TMEM106C, HNRNPDL, BTN3A2, RPL12, ATP5PD, SET, ALG6, ORM2, PTBP1, TMED10, SMARCD2, EIF5, SLC35H1,
MARCHF7, PTS, NOAZFP, SSR1, NRDC, NANS, RHBG, GGNBP2, SIX1, GCFC2, GYS1, GCA, CPNE1, IFT52, LOC100533997, TUBA1C, MSL1, RPS7, TCIM, TMEM126B, CNPY2, DOLPP1, DDOST, CARS2, IMPA2,
AZIN2, LANCL1, VDAC2, THYN1, IFITM2, MTDH, HSPA14, TRA2B, SEC61B, ATP6V0C, SORL1, RPL14, SOAT1, UQCRQ, ZCCHC24, PHLPP1, DNM1L, CORO1C, SRSF2, TIA1, ATRAID, SLC39A4, THADA, PAXIP1, UBE2S,
POTEF, RAB5IF, UAP1L1, RPL35, SPTLC1, DNAJB1, ZNF428, CDIPT, CPPED1, MTCH2, ASXL2, AP1AR, PARP2, PLP1, VWA8, GFUS, HLTF, GNG5, DYNLL1, MAEA, TMA7, TAGLN, ATP5MJ, PSMB1, MTA1,
PARL, RETREG3, GCNT3, TUBG1, RPS25, SMCO4, RETSAT, PABPC1, TFF1, TOP1, TRMT11, CPB2, SULT2A1, NCOA6, COX6B1, SLC22A5, FAM50A, LOC128031832, HMGN3, WASF2, C1S, FGG, TRMT112, DTYMK

Gene set: CRCGN009_HEPG2_24H:O19
2-[(1,1,2,2-tetrachloroethyl)sulfanyl]-3a,4,7,7a-tetrahydro-1h-isoindole-1,3(2h)-dione 20.84 um perturbation at 24 h in HEPG2 (Carcinogenome)
